# GSE110300,GSE110304 0 V 1 ESTRADIOL MOUSE

Organism: Mus musculus
Source: Enrichr library RummaGEO DrugPerturbations 2025
Set type: genes differentially expressed after treatment with a drug or compound
Resource: https://rummageo.com/

Up-regulated or higher (237):
Lbr, Cacna1e, Bdp1, Arid3a, Rbm38, Esco2, Rcor1, N4bp2, Mbnl3, Prep, Ltf, Slain1, Dnajb13, Dok3, Amtn, Pknox1, Rassf4, Suv39h1, Mtf1, Strbp, Fam107b, Ppp1r15b, Tasor, Nufip2, Arl5c,
Ly6d, Uba6, Slco4a1, Fcrla, Slc16a1, Pde2a, Tspoap1, Zfpm1, B3gnt5, Cecr2, Tarbp1, Gfi1b, Cdc14a, Rnf149, Depdc1b, Irf4, Sash3, Agap2, Dgkd, Eml4, Dnah8, Irf8, Ikzf1, Dck, Gfi1,
Pou2f2, Psd4, Nsd2, Odam, Dusp2, Orm1, Cpsf6, Pde7a, Ikzf3, Srsf1, Pax5, Zbed4, Mier1, Krt14, Dzip3, Ms4a2, Itga4, Gpr12, Rfx7, Btg2, HLA-DOB, Snn, Jakmip1, Celf1, Acap1,
B3gnt2, E2f8, Rcsd1, Vamp5, Elf1, Pard3, E2f2, Ankrd44, Mzb1, Lrch4, Tnfrsf13c, Gpd1l, Wdhd1, Edaradd, Fam117a, Rasa2, Dek, Atad2, Eml5, Pold1, Senp7, Hmga1, Gpam, Slamf7, Aldh1b1,
Lmnb1, Olr1, Cd72, Paxip1, Hmgb2, Tmc8, Gramd4, Kcna3, Mei4, Cytip, Rrm2, Fhip2a, Pcf11, Zbtb18, Gpr15, Malt1, Prkcb, Spib, Myb, Ltk, Cd79b, Otud4, Git2, Tnfrsf13b, Klhl6,
Ankrd22, Wdr76, Ebf1, Tifa, Acss1, Ctdspl2, Rfwd3, Mc2r, Cxcr4, Cd37, Creb1, Ssh2, Uhrf1, APOBEC3H, Pou2af1, Hhex, Clec4f, Ambn, Blk, Gpr18, Nup210, Fcmr, Traf3ip3, Pde5a, Rps6ka5,
Rag2, Fam53b, Coro7, ZNF483, Niban3, Bach2, Pik3cg, Arhgap30, Rhoh, Cdc25b, Stap1, Ezh2, Arid4a, Cd19, Rasgrp1, Dock2, Celf2, Tapt1, Morc3, Myl4, Arfgef1, LOC124904660, Diras2, Map4k1, Sik1,
Fmr1, Susd1, Wdfy4, Rc3h1, Bcl7a, Stk4, Slc12a3, Gas7, Upf2, Mbd1, Rmi2, Xrcc6, Parp1, Gpat3, Tagap, Msh6, Casp2, Grk2, Akap12, Irag2, Lcn2, Carmil2, Lhb, Hook1, Ncapd3,
Tmem71, Slc1a5, Mbd4, Tmem131l, Mideas, Otub2, Stk10, Atp2a3, Dpp4, Akna, Pclaf, Skp2, Rapgefl1, Gpr171, Rbm5, Pik3cd, Pdzd8, Cd79a, S1pr4, Klrb1, Cbll1, Cpb1, Cd22, Pde4b, Cep85,
Blnk, Fignl1, Nrxn1, Fmnl1, Ctcf, Slamf6, Syk, Plekha2, Septin1, Ffar2, Ppp1r9b, Brip1

Down-regulated or lower (40):
- Adm (adrenomedullin)
- Arsi (arylsulfatase i)
- Atox1 (antioxidant 1 copper chaperone)
- Cdc37 (cell division cycle 37)
- Cndp2 (CNDP dipeptidase 2)
- Col10a1 (collagen, type X, alpha 1)
- Ctsd (cathepsin D)
- Eef2kmt (eukaryotic elongation factor 2 lysine methyltransferase)
- Esr1 (estrogen receptor 1 (alpha))
- Exoc3l (exocyst complex component 3-like)
- Frem2 (Fras1 related extracellular matrix protein 2)
- Gas2l1 (growth arrest-specific 2 like 1)
- Gatd3a (glutamine amidotransferase like class 1 domain containing 3A)
- IFI27L2
- Ihh (Indian hedgehog)
- Lmf1 (lipase maturation factor 1)
- Loxl1 (lysyl oxidase-like 1)
- Mettl24 (methyltransferase like 24)
- Mgp (matrix Gla protein)
- Mydgf (myeloid derived growth factor)
- Nagk (N-acetylglucosamine kinase)
- Nherf2 (NHERF family PDZ scaffold protein 2)
- Nrep (neuronal regeneration related protein)
- Ocln (occludin)
- Or10a4 (olfactory receptor family 10 subfamily A member 4)
- Qprt (quinolinate phosphoribosyltransferase)
- Rabl6 (RAB, member RAS oncogene family-like 6)
- Rgs3 (regulator of G-protein signaling 3)
- Slc25a4 (solute carrier family 25 (mitochondrial carrier, adenine nucleotide translocator), member 4)
- Slc27a1 (solute carrier family 27 (fatty acid transporter), member 1)
- Slc4a3 (solute carrier family 4 (anion exchanger), member 3)
- Smpdl3b (sphingomyelin phosphodiesterase, acid-like 3B)
- Spag7 (sperm associated antigen 7)
- Sra1 (steroid receptor RNA activator 1)
- Tecrl (trans-2,3-enoyl-CoA reductase-like)
- Tmed1 (transmembrane p24 trafficking protein 1)
- Tmem119 (transmembrane protein 119)
- Tmem223 (transmembrane protein 223)
- Tpm1 (tropomyosin 1, alpha)
- Tprg1 (transformation related protein 63 regulated 1)

Study: GSE110300, GSE110304
